Set: GSK 650394
Species: Homo sapiens
Database: Enrichr library Proteomics Drug Atlas 2023
Set type: proteins whose abundance changes after treatment with a compound
Resource: https://www.nature.com/articles/s41587-022-01539-0

Up-regulated or higher (149):
- ABLIM2 (actin binding LIM protein family member 2)
- ACSS2 (acyl-CoA synthetase short chain family member 2)
- ADAM19 (ADAM metallopeptidase domain 19)
- ADGRE2 (adhesion G protein-coupled receptor E2)
- AKT1S1 (AKT1 substrate 1)
- ANKRD18B (ankyrin repeat domain 18B)
- ANLN (anillin, actin binding protein)
- AP5S1 (adaptor related protein complex 5 subunit sigma 1)
- ARHGEF4 (Rho guanine nucleotide exchange factor 4)
- ASB13 (ankyrin repeat and SOCS box containing 13)
- ASIC1 (acid sensing ion channel subunit 1)
- ASPM (assembly factor for spindle microtubules)
- AURKA (aurora kinase A)
- AURKB (aurora kinase B)
- B3GNT3 (UDP-GlcNAc:betaGal beta-1,3-N-acetylglucosaminyltransferase 3)
- BIRC5 (baculoviral IAP repeat containing 5)
- BRSK1 (BR serine/threonine kinase 1)
- BUB1B (BUB1 mitotic checkpoint serine/threonine kinase B)
- CAPZB (capping actin protein of muscle Z-line subunit beta)
- CCDC158 (coiled-coil domain containing 158)
- CCNA1 (cyclin A1)
- CCNA2 (cyclin A2)
- CCNB1 (cyclin B1)
- CCNB2 (cyclin B2)
- CCND1 (cyclin D1)
- CCND3 (cyclin D3)
- CDC20 (cell division cycle 20)
- CDC25B (cell division cycle 25B)
- CDCA3 (cell division cycle associated 3)
- CDCA8 (cell division cycle associated 8)
- CDKN1A (cyclin dependent kinase inhibitor 1A)
- CEMIP (cell migration inducing hyaluronidase 1)
- CENPF (centromere protein F)
- CKAP2 (cytoskeleton associated protein 2)
- CKAP2L (cytoskeleton associated protein 2L)
- CKAP5 (cytoskeleton associated protein 5)
- CKM (creatine kinase, M-type)
- CLDN3 (claudin 3)
- CYP1A1 (cytochrome P450 family 1 subfamily A member 1)
- DBF4 (DBF4-CDC7 kinase regulatory subunit)
- DEPTOR (DEP domain containing MTOR interacting protein)
- DLGAP5 (DLG associated protein 5)
- DNAJB9 (DnaJ heat shock protein family (Hsp40) member B9)
- DNAL4 (dynein axonemal light chain 4)
- DTX3L (deltex E3 ubiquitin ligase 3L)
- DZIP3 (DAZ interacting zinc finger protein 3)
- EIF5A (eukaryotic translation initiation factor 5A)
- EPN3 (epsin 3)
- ESPL1 (extra spindle pole bodies like 1, separase)
- EVPL (envoplakin)
- EXPH5 (exophilin 5)
- FAM219B (family with sequence similarity 219 member B)
- FANCE (FA complementation group E)
- FARP2 (FERM, ARH/RhoGEF and pleckstrin domain protein 2)
- FAU (FAU ubiquitin like and ribosomal protein S30 fusion)
- FDFT1 (farnesyl-diphosphate farnesyltransferase 1)
- FTH1 (ferritin heavy chain 1)
- FUT8 (fucosyltransferase 8)
- GALNT5 (polypeptide N-acetylgalactosaminyltransferase 5)
- GAS2L3 (growth arrest specific 2 like 3)
- GCAT (glycine C-acetyltransferase)
- GTF3C6 (general transcription factor IIIC subunit 6)
- GTSE1 (G2 and S-phase expressed 1)
- HJURP (Holliday junction recognition protein)
- HMMR (hyaluronan mediated motility receptor)
- HPCAL4 (hippocalcin like 4)
- HSPA6 (heat shock protein family A (Hsp70) member 6)
- IDI1 (isopentenyl-diphosphate delta isomerase 1)
- IFITM3 (interferon induced transmembrane protein 3)
- IFRD1 (interferon related developmental regulator 1)
- INCENP (inner centromere protein)
- ITGA1 (integrin subunit alpha 1)
- KBTBD11 (kelch repeat and BTB domain containing 11)
- KIF11 (kinesin family member 11)
- KIF20A (kinesin family member 20A)
- KIF23 (kinesin family member 23)
- KIF2C (kinesin family member 2C)
- KLK7 (kallikrein related peptidase 7)
- KMT5A (lysine methyltransferase 5A)
- KPNA2 (karyopherin subunit alpha 2)
- LETMD1 (LETM1 domain containing 1)
- LPIN1 (lipin 1)
- MKNK2 (MAPK interacting serine/threonine kinase 2)
- MLXIPL (MLX interacting protein like)
- MTMR4 (myotubularin related protein 4)
- MTSS2 (MTSS I-BAR domain containing 2)
- MVK (mevalonate kinase)
- NDFIP1 (Nedd4 family interacting protein 1)
- NFU1 (NFU1 iron-sulfur cluster scaffold)
- NR4A2 (nuclear receptor subfamily 4 group A member 2)
- NUSAP1 (nucleolar and spindle associated protein 1)
- OASL (2'-5'-oligoadenylate synthetase like)
- ORC1 (origin recognition complex subunit 1)
- PACS2 (phosphofurin acidic cluster sorting protein 2)
- PAFAH1B2 (platelet activating factor acetylhydrolase 1b catalytic subunit 2)
- PCSK9 (proprotein convertase subtilisin/kexin type 9)
- PDCD4 (programmed cell death 4)
- PGGHG (protein-glucosylgalactosylhydroxylysine glucosidase)
- PKLR (pyruvate kinase L/R)
- PLK1 (polo like kinase 1)
- PON3 (paraoxonase 3)
- PPL (periplakin)
- PRC1 (protein regulator of cytokinesis 1)
- PRR11 (proline rich 11)
- PRXL2A (peroxiredoxin like 2A)
- PXDN (peroxidasin)
- RACGAP1 (Rac GTPase activating protein 1)
- RAN (RAN, member RAS oncogene family)
- RNF145 (ring finger protein 145)
- RPL11 (ribosomal protein L11)
- RPS11 (ribosomal protein S11)
- SACK1D (scaffolding CK1 anchoring protein D)
- SASH1 (SAM and SH3 domain containing 1)
- SASS6 (SAS-6 centriolar assembly protein)
- SCD (stearoyl-CoA desaturase)
- SCNN1A (sodium channel epithelial 1 subunit alpha)
- SGO1 (shugoshin 1)
- SHCBP1 (SHC binding and spindle associated 1)
- SLC17A5 (solute carrier family 17 member 5)
- SLC1A1 (solute carrier family 1 member 1)
- SLFN5 (schlafen family member 5)
- SMG1 (SMG1 nonsense mediated mRNA decay associated PI3K related kinase)
- SMOX (spermine oxidase)
- SMTN (smoothelin)
- SNTB1 (syntrophin beta 1)
- STARD4 (StAR related lipid transfer domain containing 4)
- SYN2 (synapsin II)
- TACC3 (transforming acidic coiled-coil containing protein 3)
- TACSTD2 (tumor associated calcium signal transducer 2)
- TDG (thymine DNA glycosylase)
- THSD4 (thrombospondin type 1 domain containing 4)
- TINAGL1 (tubulointerstitial nephritis antigen like 1)
- TM7SF3 (transmembrane 7 superfamily member 3)
- TNFRSF6B (TNF receptor superfamily member 6b)
- TOP2A (DNA topoisomerase II alpha)
- TP53 (tumor protein p53)
- TPX2 (TPX2 microtubule nucleation factor)
- TROAP (trophinin associated protein)
- TSPAN3 (tetraspanin 3)
- TTF2 (transcription termination factor 2)
- TTLL4 (tubulin tyrosine ligase like 4)
- TTYH2 (tweety family member 2)
- UBE2C (ubiquitin conjugating enzyme E2 C)
- UBE2S (ubiquitin conjugating enzyme E2 S)
- VAV1 (vav guanine nucleotide exchange factor 1)
- VCAN (versican)
- WIPI1 (WD repeat domain, phosphoinositide interacting 1)
- ZFYVE28 (zinc finger FYVE-type containing 28)
- ZNF503 (zinc finger protein 503)

Down-regulated or lower (141):
CENPQ TNFRSF12A SYBU CEBPB ELF4 PIWIL2 FAM171B ID1 AXL TNXB ZNF296 RAD51AP1 TCF7L2 COL11A1 H1-0 NR2C1 VSIR CIZ1 GPR108 INHBA WEE1 MAGEF1 RAB40C ZNF33A SCAND1
GFOD2 FBXO5 SLBP CBX6 ELF2 PITX1 JADE1 CCDC170 TRHDE MAFK FBXO34 GMEB1 UHRF1 TIGD1 CD109 ZC3H10 ZFP62 EPM2AIP1 TRMO SAMTOR SVBP BBS10 ATAD2B SPIN4 PDE4B
CENPU JRK KSR2 CDC42SE2 SEMA3C IQCJ-SCHIP1 DAAM1 SP2 EPOP SUSD2 JUN ELK1 ZBTB1 ZFHX2 RND3 LRRC58 SH2B3 RPGR HOXA10 SLC2A3 WDR76 RHOBTB3 ATAD2 ETS1 RNF168
PER2 TRAIP PPRC1 CCN1 CYP24A1 MARCKS ZBTB5 CD55 FBXO33 ESCO2 VEZF1 SAXO6 CLGN TBC1D13 RBM23 HOXA7 FGB E2F7 ERC2 TMEM64 ZNF580 BCAM CEBPA ZDHHC5 ZNF217
H1-3 USP1 ZNF8 KDM8 KLF3 BLOC1S4 TFAP2C MPZL1 CCDC85B MSX2 NFAT5 FAM111B RARA MPV17 IRF2BP2 HELLS HGFAC PHF20L1 ADIPOR1 KIF21B H1-4 CLSPN PPP1R15B F3 SP6
CYP27B1 AZGP1 INTU MAP3K6 PCLAF H1-2 PCGF1 SERINC3 ZNF711 SP1 PLIN2 ZNF205 ZFX DCLRE1A SCN11A SUV39H1
